LJP006 A549 24H-mitoxantrone-1.11
Homo sapiens, Enrichr library LINCS L1000 Chem Pert

Set type: genes differentially expressed after treatment with a drug or compound
Resource: https://clue.io/

Up-regulated or higher (119):
HLA-B, RNF19B, KRT15, TST, NCF2, HLA-A, SFXN3, H2BC12, S100A2, PERP, LAMB3, CRYBG1, CCNG2, EPS8L2, CES2, TACSTD2, GABARAPL1, GADD45A, RALGDS, F13A1, TAP1, GSDME, TNFRSF10B, KRT17, PRSS21,
PPP1R13L, ARFGAP3, STAT3, ST6GALNAC2, HLA-F, TKTL1, ZMAT3, DUSP6, CCL4, SCPEP1, CPM, ABAT, CKM, S100A14, PEG3, CCDC92, CD9, GATA3, HLA-G, ORAI3, HBEGF, IGHM, HLA-C, VAMP8, CCL5,
PLXNB2, FOSL2, CFB, CSRNP2, TNFAIP2, NINJ1, KRT6A, GSTM3, ALDH5A1, BTG2, SFN, PKP1, PSMB8, TIGAR, LIMK2, DUSP14, MAN2B1, TNFSF10, MICALL1, SPRR1B, SLC2A3, CDKN1A, KLHL21, KRT16, BLCAP,
TP63, JUP, GAA, ANPEP, WIF1, KRT14, ABHD4, FLNA, TXNIP, PDLIM4, ABCC5, MAOA, COMT, STC2, DSP, POSTN, C1orf116, SLFN12, FAS, COQ8A, TP53I3, SLC6A8, KRT5, DSG3, KRT6B,
SESN1, ATF3, SERPINB5, SPATA20, ZNF468, CCL18, PMAIP1, H2BC5, DDB2, BST2, TRIM22, TRIM29, MAF, FDXR, TMPRSS2, CXCL13, PPL, MXI1, INPP1

Down-regulated or lower (130):
CENPN CDC25B GGH NME4 YKT6 NCAPG MCM5 COL5A2 ECT2 SUV39H1 CORO1C LPAR1 KIF14 UCHL1 PLK1 BUB1 NCAPG2 NEK2 KPNA2 AKR1C3 TGFBR2 MBNL1 HELLS AKAP12 CDK1
SPC25 HNRNPA2B1 TIAM1 CDCA3 PITPNC1 CDKN3 MATN2 AURKB CENPF SEPHS1 KIF23 HPRT1 GINS1 MYO10 PSIP1 LEFTY1 AKR1C1 SPAG5 PLA2G2A DSCC1 NUP93 KIF11 ASPM DLGAP5 SLC7A11
ATAD2 CKS2 PLCB4 CIT CCNA2 STMN1 MGLL TACC3 RAD54B RRM2 SNAP25 MCM7 CDC25A FANCI CCNB2 GINS2 CENPU PDGFRA TMEM97 PRIM1 CYBA SYT1 CEP55 CENPA CKS1B
RHOBTB3 TOP2A RFC3 HSD17B11 HMGA2 S100P NR2F2 MYBL2 RFC2 RAD51 ANP32B MAD2L1 BRCA1 SPTBN1 CA2 FHL1 NUSAP1 BIRC5 TSPAN13 TMPO TPX2 PBK FGFR3 CCNB1 PCDH9
EMP2 SMC4 POLE2 PYCR1 HJURP SHCBP1 VCAN MCM6 CDC20 VRK1 MELK MCM3 HMGB2 PRC1 CDC6 CXCL14 PLIN2 H2AZ2 MUC5B MKI67 TTK RFC5 AURKA NCAPH MCM10
HMMR DTL EIF5A UBE2C NTS
